# Dynamic Rewiring Promoter-Anchored Loops GSE95533 1

Organism: Mus musculus
Source: Enrichr library RNAseq Automatic GEO Signatures Mouse
Set type: genes differentially expressed between conditions of a GEO RNA-seq study

Up-regulated or higher (250):
6430548M08Rik, A730049H05Rik, Abhd2, Ackr3, Acsl4, Adamts14, AI837181, Akp3, Akr1b8, Arl14epl, Arl4c, Arl4d, Atp11b, Atp2c1, Avpi1, B3galnt2, B4galt1, Bag3, BC024978, Bcl2l1, Camk2n2, Cbarp, Ccdc162, Ccn2, Ccnl1,
Cd47, Cd55, Cdh5, Cers6, Cfap43, Chpf, Cited1, Cntfr, Col8a2, Coq8b, Crispld2, Csf3, Csrnp1, Ctbp2, Ctla2b, Cxcl1, Cyp26b1, D16Ertd472e, Dgke, Dhx33, Dio2, Dlk2, Dlx3, Dnajb4, Dpep1,
Dusp1, Dusp14, Dusp5, Dusp6, Ece1, Ece2, Egln2, Ehd3, Elfn1, Emd, Entpd7, Epha2, Ereg, Fam131a, Fam220a, Fam222a, Fam91a1, Fgl2, Fjx1, Fmo3, Fosl2, Foxp1, Fpgs, Gfod1, Gfpt1,
Gfpt2, Gjb4, Glis1, GM20388, Gmppb, Golt1b, Gopc, Gpalpp1, Gpr180, Gprc5a, Gse1, Gsto1, Hbegf, Hsph1, Hyou1, Ice1, Icmt, Id2, Id4, Ier3, Il11, Il1rl1, Il4ra, Ip6k3, Itpkc,
Jcad, Kcnk10, Kcnn4, Klf16, Klhl26, Krt20, Krt23, Lama5, Lemd2, Lif, Lrrc45, Lrrc8a, Lrrc8c, Ly75, Mafg, Mafk, Map4k5, Mapk8ip3, Mcf2l, Mcl1, Metrnl, Mtcl1, Myo1d, Nav2, Nckipsd,
Ncor2, Neurl1a, Nfatc1, Nfatc2, Nin, Nipal1, Nmnat2, Noazfp, Nop9, Notum, Nr4a1, Nr4a2, Nr4a3, Nt5dc3, Nuak2, Nxn, Id3, Otud4, Pakap, Pdxk, Pgm3, Phf21b, Pitpna, Pitpnc1, Pja1,
Pla1a, Plaur, Pmvk, Ppp1r2, Prdx6, Procr, Prr5, Ptgs2, Ptprn, Pttg1ip, Purb, Pxdc1, Pxk, Pxn, Rab21, Ramp3, Rbm22, Ret, Rnf149, Rnf19b, Rpusd1, Rras2, Rubcnl, Rybp, Rybp-ps,
Samd4b, Samd5, Sap30bp, Sdc4, Serpina3e-ps, Serpina3h, Serpina3i, Serpine1, Sik1, Sirt7, Slc16a1, Slc16a11, Slc20a1, Slc23a2, Slc25a32, Slc25a37, Slc2a13, Slc66a2, Slc6a17, Slc7a6, Slfn2, Smad6, Smad7, Smim3, Snx18,
Sorcs2, Spire1, Spon1, Spsb1, Spsb4, Srprb, Srxn1, Ss18l1, Suox, Tagln, Tamalin, Tbc1d10a, Tbx3, Tcim, Tent5b, Tfpi2, Thbd, Tiparp, Tjap1, Tlcd3a, Tll1, Tmem41a, Tmppe, Tnfaip6, Tnfrsf12a,
Tnfrsf1b, Top1, Tpst2, Trip11, Tubb3, Uap1, Ube2o, Ubtd2, Ugdh, Unc5b, Urb2, Vav2, Vcl, Vgf, Vps37b, Wt1, Xcr1, Zc3h12a, Zfp280c, Zfp326, Zfp36l2, Zfp451, Zfp623, Zmiz1, Znhit6

Down-regulated or lower (249):
5730455P16Rik, Abcb7, Abcd4, AC149090.1, Akt1s1, Aktip, Angptl4, Anp32a, Ap4m1, Aptx, Arid2, Arl6ip1, Arrb2, Ascc1, Atf7, Atf7ip, Atg14, Atn1, B9d2, Bad, BC052040, Blvra, Btd, Btf3l4, C1d,
C2cd3, Casp9, Ccdc91, Ccng2, Cd99l2, Cdk16, Cdkal1, Cep135, Cep15, Cep41, Cep57l1, Cep95, Chchd5, Chek2, Cmc4, Cnppd1, Coa3, Cog7, Commd3, Copg2, Crot, Ctdsp1, Ctps2, Cul4b, Cyb561a3,
Cyp2c55, Cyp51, Dcaf8, Dctn2, Ddx59, Depdc5, Dhx40, Dmac2, Dnaaf9, Dtwd2, Dusp19, Dynlt1b, Dyrk1b, Elp6, Emc2, Enox2, Ercc6l2, Ermard, Fahd1, Fam3a, Fancl, Fhod1, Flot2, Fyco1, Fzd5,
Gabpa, Galm, Gatb, Ghdc, Gm28230, Gm6451, Gm6563, Gpr108, Gpr19, Gtf2i, Gsr, Hbp1, Hdac11, Hdac8, Hemk2, Hltf, Hmg20b, Hmgcs1, Hmgxb4, Hoxb4, Hoxd3, Hoxd8, Hoxd9, Idh1, Idi1,
Idi1-ps1, Iftap, Ing3, Inppl1, Ints3, Irs1, Itfg2, Kat2b, Kdm3b, Kdm4a, Kdm5c, Kif16b, Kiz, Klc4, Lage3, Lrsam1, Ltap1, Maf1, Maz, Mbd5, Mcrs1, Med16, Mettl14, Mettl4, Msl3,
Msmo1, Mtmr14, Mvd, Mvk, Mxd4, Naa40, Naif1, Nat8f1, Nbn, Nbr1, Ncoa2, Nek3, Nelfcd, Nfyc, Nipal3, Nkap, Nol7, Nop53, Notch1, Nr2c2, Nr2f6, Nr3c1, Nr3c2, Nrde2, Nsdhl,
Nudt2, Numa1, Oard1, Ophn1, Ormdl1, Osbpl9, Otx1, Pabpn1, Pbx2, Pcdhga8, Pcgf2, Pfkm, Pgap1, Phf21a, Pias4, Pick1, Pigp, Pigv, Plin2, Pmm1, Pnrc2, Poll, Pou2f1, Ppp6r2, Prdm10,
Pygb, Pyroxd1, R3hdm2, Rab9, Ralgps1, Rgl1, Rgma, Rhbdf2, Rin2, Rnf144a, Rnpep, Samd1, Scaper, Sephs1, Slc39a1, Slc4a2, Slx4ip, Smim11, Snx15, Acat2, Sp1, Sp3, Sqle, Stag2, Stat5a,
Stat5b, Syt11, Tab1, Tada3, Taf6l, Tatdn3, Tbc1d22a, Tbc1d31, Tbc1d5, Tbc1d7, Tbc1d9b, Tcaf1, Tcp11l2, Thra, Thtpa, Tkfc, Tlk1, Tmem126b, Tmem229b, Tmem254, Tmem62, Tnrc6b, Tns2, Traf2, Trim37,
Trmt2b, Ttyh2, Ubxn6, Uevld, Usp32, Usp40, Vps33a, Vps51, Vrk3, Washc3, Wbp2, Wdr13, Wdr41, Wdtc1, Xiap, Zbtb22, Zfat, Zfhx2, Zfp335, Zfp395, Zfp407, Zfyve1, Zmat5, Zmiz2

Study: GSE95533
